# KDM4C natural variation human GSE41040 sample 616

Organism: Homo sapiens
Source: Enrichr library Gene Perturbations from GEO
Set type: genes differentially expressed after knockdown, knockout, mutation or overexpression of the named gene
Resource: http://www.ncbi.nlm.nih.gov/geo/

Up-regulated or higher (219):
CD63, PCDHGA12, PGRMC1, PRDX4, UCHL1, RPS19, DDB1, P4HA1, RPL36A, RNASEK, NPC2, VAT1, GPNMB, PKM, PFDN5, COL3A1, RPS26, NME4, CCDC80, SGCE, ARL6IP5, RPL10A, LOXL4, RACK1, NACA,
RPS23, MRPS6, TPT1, ARMCX6, RPL19, PSG7, PCDH10, HIF1A, MARCKSL1, NTN4, GABARAP, MLLT11, NME1-NME2, PDGFC, MT-ND2, RPS2, TMSB4X, SELENOW, RCAN1, CCNG1, RTN4, P4HB, NDUFS5, S100A16, SLC25A6,
EEF2, GADD45A, SRP14, PKD2, FKBP9, RPL13AP6, RPL9, RPS4Y1, MOXD1, CD248, KRTAP1-5, IGFBP7, PEA15, EIF3E, SSR4, RPL28, CRYAB, CDKN1A, LOX, MYL9, LUM, TMEM158, H2BC12, EEF1A1, RPL27,
RPL7A, DDOST, PLPP1, RND3, COXFA4, MT-CO2, ITM2C, ACTC1, PPIC, PAM, GLIPR1, LOXL1, TMSB10, ECM1, PLPP3, ACKR4, PRDX5, RPS11, TRIM22, RPS6, RABAC1, SERF2, RPL8, PSG4, COL8A1,
BNIP3L, RPS4X, ATP5MK, TTC3, LDHB, RPS13, RPS3A, RRAS2, PDIA5, GARS1, RPS18, RPL13, ZYX, RPL11, NDRG1, RPL17, IGFBP5, RPL27A, EEF1A1P9, STMN2, YPEL5, RPS5, RPL39, CHN1, RPL18AP3,
TUBA1A, NDUFA13, RPS29, FTH1P5, C12orf57, RPL12, MDK, VKORC1, EIF4A2, UBA52, RPL21, PTX3, EDIL3, WNT5A, UQCRH, MEST, RTL8C, RPL24, DCAF6, FN1, S100A6, PABPC1, ACTG1, MFAP5, MIMS2,
LDOC1, GPX1, GBE1, COX7C, CAMLG, SPARC, RPL3, SGK1, SEC31A, LBH, KRT19, PNRC1, ZFAS1, EEF1G, CTSK, ZMAT3, RPL41, RPL23A, RPL13A, SNHG6, PRDX6, RPS3, BNIP3, LGALS3, RPL29,
RPL37A, NUPR1, RPL30, GJA1, FTH1, CKAP4, OST4, MT-ND4, RPS21, RPL35, LAPTM4A, GAPDH, TMEM258, KRTAP2-3, MAGED1, SRPX, EPDR1, BEX3, SASH1, PFN2, ENPP2, RPS27, HEXB, SH3BGRL3, AKAP12,
EFEMP2, RPS17, LGALS1, CCND1, FTL, MXRA5, RPL32, SULF1, RAB13, HAS2, RPL34, RPS20, TAGLN, PSAP, IGFBP4, PPIB, RPL31, MYH10, ADD3

Down-regulated or lower (380):
ACADVL, ACTN1, ACTN4, ACTR3, AEBP1, AIDA, AKR1B1, ALCAM, ALYREF, AMD1, AMIGO2, AMOTL2, ANLN, ANP32B, ANP32E, ANXA2P2, APOBEC3B, ARL6IP1, ARPC1B, ASPM, ATP2B1, ATP5F1B, AURKA, AXL, BAG3,
BASP1, BIRC2, BIRC5, BOLA3, BUB1B, BZW1, C12orf75, C1QBP, CACYBP, CALM2, CALU, CAP1, CAVIN1, CAVIN3, CBFB, CBX1, CBX3, CCN1, CCNA2, CCNB1, CCNI, CCT2, CCT3, CCT4, CCT5,
CCT6A, CCT8, CD44, CDC20, CDC25B, CDCA3, CDK1, CDKN3, CENPE, CENPW, CEP55, CFL1, CIAO2A, CKAP2, CKS1B, CKS2, CLIC1, CNRIP1, COL4A2, COL5A2, COMMD8, COPRS, CORO1C, COTL1, COX8A,
CRIM1, CRNDE, CSE1L, CSRP1, CTNNAL1, CTSB, CTSC, CTSL, CXCL1, CXCL8, CYCS, DDX21, DDX39A, DEK, DKK1, DLGAP5, DNAJC15, DNMT1, DPM1, DUT, DYNLL1, EBNA1BP2, EIF4A1, EIF4G2, EIF5A,
ELL2, ELOC, ENO1, EPS8, ERH, ERLIN1, EXOSC9, F3, FH, FHL1, FSTL1, GAS6, GGCT, GLRX, GMNN, GNG10, GNG5, GPAT2, GPRC5A, GREM1, GTF3A, GTF3C6, H2AX, H2AZ1, H2AZ2,
H3-3B, H3P6, H4C3, HACD2, HAT1, HDGF, HJURP, HLA-A, HLA-B, HLA-C, HLA-G, HMGB1, HMGB2, HMGN1, HMGN2, HMMR, HNRNPA1, HNRNPA2B1, HNRNPA3, HNRNPAB, HNRNPC, HNRNPDL, HNRNPH1, HNRNPK, HNRNPR,
HPRT1, HSP90AA1, HSP90AB1, HSPA1A, HSPA8, HSPB1, HSPD1, HSPH1, ID1, ID3, IER2, IFIT3, IGFBP2, IGFBP3, JPT1, KARS1, KHDRBS1, KIF11, KIF18B, KIF20A, KLF10, KPNA2, KPNB1, KRT18, KTN1,
LAMTOR1, LASP1, LDHA, LIMA1, LMNA, LMNB1, LMNB2, LOC100505584, LOC728825, LRRC59, MAD2L1, MALL, MEIS2, MELK, MGST1, MICU2, MIR1244-3, MMADHC, MMP1, MMP3, MORF4, MORF4L2, MRFAP1, MRPL3, MRPL33,
MRPL51, MSN, MT-CO1, MT1E, MT1H, MT1HL1, MT1X, MT2A, MTHFD1, MYADM, MYH9, MYL12B, MYLK, NARS1, NDC80, NDUFS6, NEK7, NHP2, NPM1, NPTN, NQO1, NR2F1, NSA2, NUCKS1, NUCLEOLIN,
NUDT15, NUF2, NUP37, NUSAP1, NXN, ODC1, OLR1, OXTR, PALLD, PAPSS2, PARK7, PBK, PCBP1, PCLAF, PCNA, PHB2, PIMREG, PLIN3, PLP2, PLS3, PNMA1, POMP, PPIF, PPP1CC, PPT1,
PRC1, PRDX1, PRNP, PRR11, PSMA4, PSMA6, PSMA7, PSMC3, PSMC6, PSMD14, PSMD2, PSMG2, PSRC1, PTBP1, PTGES3, PTGS2, PTMA, PTMAP5, PTP4A2, PTS, PTTG1, PTTG1IP, PXDN, RACGAP1, RAD21,
RAN, RAP1B, RARS1, RASA1, RBBP7, RBM3, RFLNB, RHOA, RNF11, RPL22L1, RPL26L1, RRM1, RRM2, RUVBL2, S100A11, S100A4, SACK1D, SBDS, SELENOS, SERBP1, SERPINB7, SET, SETP4, SH3BP4, SHCBP1,
SHLD2, SKA2, SLBP, SLC25A5, SLIRP, SMC4, SMS, SNRPB, SNRPD3, SNRPE, SNRPG, SOCS2, SOD1, SPAG5, SPCS1, SPDL1, SRGN, SRP9, SRSF2, SRSF3, SSTR1, STK24, STOM, STRAP, SUB1,
SURF4, SYPL1, TAGLN2, TALDO1, THBS1, THBS2, TIMP1, TK1, TKT, TM9SF2, TMED2, TMEM123, TMEM126A, TMEM47, TMEM50A, TMX1, TNFRSF11B, TNFRSF12A, TOP2A, TOP2B, TPM1, TPM4, TPRKB, TPX2, TRA2B,
TRIM59, TRIP13, TRMT5, TUBA1B, TUBA1C, TUBB, TUBB3, TUBB4B, TUBB6, TWSG1, TXN, TXNDC12, TXNDC5, TXNRD1, TYMS, UBA2, UBE2A, UBE2C, UBE2S, UHRF1, UQCRFS1, USP1, VEGFC, WSB2, XRCC6,
YBX1, YWHAE, YWHAQ, YWHAZ, ZWINT

Study: GSE41040
